LJP008 HEPG2 24H-PD-0325901-3.33
Homo sapiens, Enrichr library LINCS L1000 Chem Pert

Set type: genes differentially expressed after treatment with a drug or compound
Resource: https://clue.io/

Up-regulated or higher (88):
- AAMDC (adipogenesis associated Mth938 domain containing)
- ABAT (4-aminobutyrate aminotransferase)
- ABHD4 (abhydrolase domain containing 4, N-acyl phospholipase B)
- ACAA1 (acetyl-CoA acyltransferase 1)
- ADGRG1 (adhesion G protein-coupled receptor G1)
- ADH1B (alcohol dehydrogenase 1B (class I), beta polypeptide)
- AKAP7 (A-kinase anchoring protein 7)
- AKR1C1 (aldo-keto reductase family 1 member C1)
- AKR1C2 (aldo-keto reductase family 1 member C2)
- AKR1C3 (aldo-keto reductase family 1 member C3)
- ALDH6A1 (aldehyde dehydrogenase 6 family member A1)
- ANG (angiogenin)
- BBOX1 (gamma-butyrobetaine hydroxylase 1)
- BLNK (B cell linker)
- BST2 (bone marrow stromal cell antigen 2)
- CAT (catalase)
- CCNG2 (cyclin G2)
- CDKN2C (cyclin dependent kinase inhibitor 2C)
- CEBPA (CCAAT enhancer binding protein alpha)
- CEP15 (centrosomal protein 15)
- CES1 (carboxylesterase 1)
- CLU (clusterin)
- CRYAB (crystallin alpha B)
- CYFIP2 (cytoplasmic FMR1 interacting protein 2)
- CYP4B1 (cytochrome P450 family 4 subfamily B member 1)
- DAPK1 (death associated protein kinase 1)
- DDIT4 (DNA damage inducible transcript 4)
- DDX3Y (DEAD-box helicase 3 Y-linked)
- DEFB1 (defensin beta 1)
- DHRS7 (dehydrogenase/reductase 7)
- DNAJC12 (DnaJ heat shock protein family (Hsp40) member C12)
- EIF1AY (eukaryotic translation initiation factor 1A Y-linked)
- EPHX2 (epoxide hydrolase 2)
- ERBB2 (erb-b2 receptor tyrosine kinase 2)
- FADS1 (fatty acid desaturase 1)
- FDFT1 (farnesyl-diphosphate farnesyltransferase 1)
- FOXO4 (forkhead box O4)
- FXYD2 (FXYD domain containing ion transport regulator 2)
- GATM (glycine amidinotransferase)
- GLUL (glutamate-ammonia ligase)
- GPER1 (G protein-coupled estrogen receptor 1)
- GPM6B (glycoprotein M6B)
- GRIA2 (glutamate ionotropic receptor AMPA type subunit 2)
- GSTA1 (glutathione S-transferase alpha 1)
- GSTA4 (glutathione S-transferase alpha 4)
- GSTP1 (glutathione S-transferase pi 1)
- HDGFL3 (HDGF like 3)
- HMGCS1 (3-hydroxy-3-methylglutaryl-CoA synthase 1)
- HMOX1 (heme oxygenase 1)
- HOMER2 (homer scaffold protein 2)
- ID2 (inhibitor of DNA binding 2)
- IRF9 (interferon regulatory factor 9)
- KDM5D (lysine demethylase 5D)
- KLF4 (KLF transcription factor 4)
- LMO2 (LIM domain only 2)
- LY75 (lymphocyte antigen 75)
- MAGED1 (MAGE family member D1)
- MINDY1 (MINDY lysine 48 deubiquitinase 1)
- MPC2 (mitochondrial pyruvate carrier 2)
- MSMO1 (methylsterol monooxygenase 1)
- MTMR11 (myotubularin related protein 11)
- MTSS1 (MTSS I-BAR domain containing 1)
- MVP (major vault protein)
- NFIL3 (nuclear factor, interleukin 3 regulated)
- NIPSNAP1 (nipsnap homolog 1)
- NR1D2 (nuclear receptor subfamily 1 group D member 2)
- PARP2 (poly(ADP-ribose) polymerase 2)
- PBLD (phenazine biosynthesis like protein domain containing)
- PDZK1 (PDZ domain containing 1)
- PHYH (phytanoyl-CoA 2-hydroxylase)
- PIK3R1 (phosphoinositide-3-kinase regulatory subunit 1)
- PRKAR2B (protein kinase cAMP-dependent type II regulatory subunit beta)
- PROM1 (prominin 1)
- PSIP1 (PC4 and SRSF1 interacting protein 1)
- PTX3 (pentraxin 3)
- RBKS (ribokinase)
- RETREG1 (reticulophagy regulator 1)
- SESN1 (sestrin 1)
- SIDT2 (SID1 transmembrane family member 2)
- SLC4A4 (solute carrier family 4 member 4)
- SYNE2 (spectrin repeat containing nuclear envelope protein 2)
- TCTA (T cell leukemia translocation altered)
- TNFSF10 (TNF superfamily member 10)
- TSKU (tsukushi, small leucine rich proteoglycan)
- TSPYL4 (TSPY like 4)
- TST (thiosulfate sulfurtransferase)
- TUBA1A (tubulin alpha 1a)
- UCHL1 (ubiquitin C-terminal hydrolase L1)

Down-regulated or lower (109):
FCER1A, ZEB1, HTRA1, CD55, IFI16, DDX21, CEMIP2, COL1A2, CCL20, MXRA5, AKAP12, MYC, ADAM9, GSPT1, MAFF, EIF1AX, CXCL12, IGHM, MMP9, MAGEA3, TFPI2, F3, SAT1, DHX9, EXOSC4,
EIF4G1, NOP16, PLBD1, KIT, COL9A3, ITGB5, PITPNC1, COL5A1, AREG, ARHGDIA, PUS7, EREG, ADM, RRS1, SFRP4, IGF1, IGFBP4, PKP2, PLOD2, OSBPL10, CTSK, TMEM123, ASPH, CSNK1A1, USP10,
HOPX, THBS2, GNG11, SYNCRIP, BZW2, GEM, SPRY1, PNO1, CEACAM1, LYZ, FOSL1, ASPN, CDV3, ALDH1A3, MMP12, HES1, CDC27, MYOF, SPTAN1, ACTR2, EIF5, IER3, THY1, EIF5A, CXCL9,
MCL1, KRT18, STIP1, ELK3, PHLDA2, TSPAN4, NOLC1, PHLDA1, COL15A1, TMEM204, DUSP6, SRPRA, COL3A1, INPP1, ITGA6, TFRC, SLCO4A1, ICAM1, TCFL5, VCAN, CD24, EPHA2, EIF3J, COL6A3, MAP2K3,
PLS3, SON, EPCAM, SLC16A3, CILP, KRT8, RPP25, PSME4, FABP5
